# ACBD5

Organism: Homo sapiens
Source: CM4AI KOLF21J CRISPRi Gene Perturbation Atlas, Harmonizome

Up-regulated genes (213):
ERICH6B, CEACAM8, GDPD3, GCM1, GMFG, LIPC, GIPC3, TPPP, ADCY4, F11R, FN1, SIAH2, OR51B5, ATP6V0C, ADAT3, PROX2, DNAJC15, OIT3, COPZ2, FBXL8, NPAS4, PCDHA2, BAZ1B, SPATA31G1, SLC26A4,
CD6, ATOH8, SAV1, ZNF383, RPS6KA6, SP7, CATSPERT, H3-7, MAMDC2, SPATA45, THBS2, NR2F2, DDN, TOP3A, PIGZ, RTL9, SLC5A2, TMPRSS11D, ASPDH, NPFFR1, PCDHGB1, OR56A5, PHF20, NCR3LG1, SQOR,
STMND1, RASD1, CAVIN1, CNGA4, NKAPL, SCN3A, GOLGA8S, KCNV1, SPINK13, ART4, IQCH, CFAP77, EXOC3L4, IGSF22, GOLGA6A, TAC3, CIAPIN1, COMMD3, GPR12, ARPC1A, KLK11, PCDHGA4, ITGB2, EVPLL, BNC1,
H2AC19, IL1RN, AIFM3, TPPP2, CA4, BRCC3, PSD, STX11, TAS2R1, DAPK3, POU3F3, PNLIPRP3, C1GALT1C1L, ARHGAP36, HSPA1L, GOLGA6L2, SLC4A9, COQ7, CACNG3, ATP6V0E1, MLC1, RAI2, MROH6, OCSTAMP, GDNF,
OTOF, TMEM165, SLC6A7, NAPB, OR56A4, FLACC1, PADI1, C19orf67, TP53INP2, ATF6, GCHFR, LAMB4, TRAPPC6A, GPR61, ZNF541, CLEC4C, MAS1, CCDC184, GOLGA1, SERPINB9, HCRTR2, SLC28A1, OR1C1, PRKAG1, QNG1,
HPS1, DOK7, RGS2, UBXN10, SLITRK1, RNASEK, IP6K1, F7, IL12A, SPIN3, CCL5, FRMD7, PCDHGC5, SNTN, SDSL, BDKRB1, GLOD5, RSBN1L, MAP2K4, STOML3, HLA-DPA1, TRIM77, VWA3B, TRAK2, TNFRSF13C,
TNFRSF18, LAMP5, SMAD1, C11orf91, MAGT1, SPOCK2, TMEM243, EMSY, RIC1, CIMAP1D, SPATA6L, TIPE2, YDJC, DHH, ZNF492, ITGB3, RAC3, OR2A14, P2RX7, PRRT2, NAA11, MYDGF, MAB21L2, PLK5, CPN2,
SRRM4, MINPP1, OR2A1, CLIP3, RBPJ, MARCHF1, CREB1, PRG3, LHX2, CFAP299, FADS1, UNC93A, ERVW-1, SHE, ALLC, OR10A2, MS4A6E, CTSS, GRM1, ABCA8, ADH1A, COXFA4L2, GFI1B, CCDC89, TSPAN1,
DENND4C, CYP2C18, OVOL3, DRC5, ASIC2, DHX40, HRH4, NRN1, CCDC190, TNFRSF10B, H3C8, ZNF99, GJB2
